CSNK2B
Homo sapiens, Harmonizome dataset LINCS L1000 CMAP CRISPR Knockout Consensus Signatures

casein kinase 2, beta polypeptide. This gene encodes the beta subunit of casein kinase II, a ubiquitous protein kinase which regulates metabolic pathways, signal transduction, transcription, translation, and replication. The enzyme is composed of three subunits, alpha, alpha prime and beta, which form a tetrameric holoenzyme. The alpha and alpha prime subunits are catalytic, while the beta subunit serves regulatory functions. The enzyme localizes to the endoplasmic reticulum and the Golgi apparatus. Two transcript variants encoding different isoforms have been found for this gene. [provided by RefSeq, Sep 2013] (NCBI Entrez Gene Database, 1460)

Link: https://ncbi.nlm.nih.gov/gene/1460
Set type: gene perturbation
Association: gene-gene associations by differential expression of gene A following perturbation of gene B
Measurement: gene expression by L1000 assay

Increased expression (250):
CXCL12, BST2, GAS1, HSPA1A, OLFML3, ARMCX2, STC2, PLAAT3, OXA1L, COX7A1, COL3A1, PRDX2, KLHL9, GAPDH, PTGIS, TMSB15A, TWIST1, CYBA, DACT1, CRABP2, ASPN, PDGFRA, HOXC6, CRIP1, SCGB2A1,
IFI30, POSTN, ZNF395, CRABP1, CYP1B1, MMD, PLIN2, VTCN1, ASS1, CD36, HERC6, ACAA2, PLAAT4, SNAI2, ARG2, KLF9, OAS2, GPX7, IFIT1, DCN, EIF5A, CA12, RGS4, DDIT3, MX1,
PTGER3, CHST15, STEAP1, ADIRF, PNMA8A, XIC, PPM1H, MXRA7, ZIC1, IGFBP5, IFI44L, THBS2, TPM2, SUPV3L1, ARMCX1, COL11A1, HOXC10, H2AC25, EGR1, DIPK1A, TRIB2, ARID4A, COL1A2, IFI27, ADD3,
SHB, BNC2, IFI6, EIF2S3, CPT1A, TRIM22, PYCARD, KCNE4, GJA1, IFITM1, NVL, NID2, GREM1, UGDH, SLPI, ISG15, CEP57, IL1R1, FBXO21, ECM2, TIMM9, PCOLCE, SMYD3, PDE4A, GPI,
SH3YL1, MYL6B, COLEC12, NES, CLDN10, TNNT1, SAMHD1, ISYNA1, NSG1, TOR1A, RSAD2, CHRNA3, ITGAM, SOX9, UROS, TRPS1, GULP1, CA11, CXCR4, CFB, AHCY, GAL, KLF2, STC1, LAMP5,
SULT1C2, SLC7A7, COL10A1, LUM, FZD7, ADAMTS5, CTSK, GSTP1, TBC1D16, ZNF93, SCUBE2, TPST2, COCH, CIRBP, KDELR3, CBS, DDX21, CCNB1IP1, SIX1, MAFB, LGALS3BP, TRIB3, ASNS, SEL1L3, ABCA8,
LY6E, AKIRIN1, TPD52L2, GLT8D2, RFC2, PPP1R1A, TAF10, UCHL1, C2CD5, SNRPE, ZNF423, ESR1, PWP1, CCR5, MACROH2A2, LMCD1, HNMT, RRM1, PALLD, HEY1, OPHN1, FUT1, PTTG1, ADM, MKKS,
MX2, EPHX1, CHMP4A, PHGDH, IFI44, MPPED2, THAP11, DPP4, DOK5, MAF, MAN1C1, CADM1, HAS2, GOLM1, PAPSS2, SH3TC1, PCNA, RTRAF, UROD, LTF, CDH11, PJA1, PRKAR2B, MID1IP1, COL5A2,
SERPINF1, MKNK2, RARRES2, ADAMTS2, MMP11, G0S2, RTP4, GNAS, OLFM1, NEFH, FKBP1B, IVNS1ABP, TFRC, TNFAIP6, GSE1, PLXNC1, ZNF532, SH3BP4, SLC16A1, NMU, C1orf54, SCGB2A2, CTBP2, SARS1, MRPL11,
THOC1, KLK11, RNASEH2A, ANXA11, UBE2L6, MFAP5, RTN1, SLC25A6, PDP1, ZC2HC1A, CAPN1, SAV1, BDH2, KHNYN, KCNAB2, ANXA2, OAS1, CAVIN3, GATA6, EEF1D, HCP5, PLEKHM1, ATF3, ATIC, MDK

Decreased expression (249):
SPEN, CPA3, NSDHL, MSMO1, TPSAB1, RNF128, HPGD, RPS4Y1, CEACAM6, CETN2, IGF2BP3, CD44, ARL6IP5, GPRC5A, CXCL13, ADAM10, HOPX, SLC39A8, HHEX, MAP7, S100A2, SLC26A3, ELK3, CCN2, ADGRG6,
GRB7, CEACAM5, CD59, ST3GAL5, TM4SF1, IDI1, FGFR3, HMGB3, LGALS13, SPAG1, SERPINE2, CCNA2, DIO2, COMT, JCHAIN, CLDND1, KRT18, TGM2, SFRP1, PLTP, CHIT1, HMGCS1, ABCC3, KDM5D, LMO3,
FBN2, MYO5C, MMRN1, SPRY2, HSD11B1, SYBU, CSF2RB, CDC50A, NT5E, TFPI, CLPX, LPIN1, TSPAN12, PSMD10, COL15A1, EIF1AY, MGLL, CXCL8, HACD3, SQLE, SCRG1, CCR7, SERPIND1, MS4A1, GDE1,
DDX3Y, LIPG, S100P, EPHA2, SCD, SIK1, ITM2A, FABP1, HSD17B2, HACD1, KRT20, PITX3, SLC47A1, ZNF185, FOXC1, ETNPPL, COL7A1, ME1, POU2AF1, IL13RA2, SFTPC, CD27, TMEM14B, LSS, RP2,
FRY, IL6ST, FAM171A1, A2M, PAEP, BASP1, ZBTB16, CCP110, MAP3K5, MMP9, RADX, GPM6A, PRDX4, TAPBP, SORBS2, ALOX15B, UGT2B4, AQP4, PTGER4, TSEN2, RAPGEF2, SMPDL3A, FABP7, DUSP5, MBNL2,
SKIC8, MEF2C, TRAM1, ACSL3, DPY19L1, PRMT3, PXN, PRDX1, REV3L, STOM, CLCA4, OPN3, CTNND2, SFTPD, RFTN1, RAD23B, QPCT, FZD6, KIF20A, SLC6A1, PID1, CXCL1, MARCKS, MAGED1, BMP2,
TMEM43, MPZL2, UGT2B17, NKX2-1, PTPRF, KRT15, CRIM1, ITGA6, CCDC47, SAMD4A, GPNMB, KRT7, CPOX, TFF3, DYNC1LI2, GATA2, EPHB2, NAMPT, NRN1, MAOA, CDR2, CDCA4, CLCA1, UGT2B28, RAB38,
APLP2, REEP5, ARID1A, IL18, ENPP2, LRP4, LTBP1, CCDC86, EGFR, LIPC, ARHGAP29, EDEM1, ZNF267, PHLPP1, RDH11, SFN, ACYP2, ECHDC1, CDH2, IGFBP1, SH2D2A, PCDH9, RASA4, MATN2, NEDD4,
VWF, TFPI2, DHRS2, SORL1, ADGRA3, NPC1, FOSL1, SCAMP1, INSIG1, CYP51A1, GRAMD1C, KCNJ16, FGFBP1, VPS28, RUBCNL, CANT1, ERG28, FMO5, FASN, GCLC, FNDC3B, CLDN1, BCAS1, SHCBP1, DTNA,
NECAP2, MYL1, PTHLH, SPTSSA, SEC24A, MNS1, DCPH1, SAR1B, DHCR7, DRAM1, CST3, PLA2G2A, PLCB1, WT1, IL4R, CTSW, BMI1, TAX1BP1, CACNB2, CAVIN2, DAPK1, AMACR, SASH1, RGS13
